Organism: Homo sapiens
Source: Enrichr library L1000 Kinase and GPCR Perturbations
Set type: genes differentially expressed after knockdown, knockout, mutation or overexpression of the named gene
Resource: https://clue.io/

Up-regulated or higher (300):
BZW1, PPBPP2, ABCB8, FAABTP, FGF22, CGGBP1, GATB, PRKD2, CNR1, BICRA, KIAA1654, MAPK8, TP53BP1, TMPRSS6, CEACAM3, VPS9D1, CTSD, IGFALS, INSRR, UCP1, P2RX2, BTN2A3P, RSL24D1, AKAP17A, UBE2D3,
TSSC4, DLST, HOXB8, NPAP1, BDKRB1, ZMYM1, NUP88, CYSLTR2, TIMM44, SYNJ2, RNF24, ENTREP2, GCM1, EPN1, CLCN4, NDUFV2, MGC2889, MAPKAPK5-AS1, LRP1, CLOCK, PPAN, ANKRD26, AMZ2, CIC, GPATCH1,
EDA2R, CUL7, KRTAP2-4, STRN, RPS3A, IGSF9B, SP2, COL4A3, ZCCHC4, BMP8B, GSC2, SPINT3, IFNA14, MGAM, CCL24, CLCF1, TPX2, RECQL5, COQ8B, GFRA2, NPR3, GNGT1, RNASET2, SLC39A9, F10,
DIRAS2, TAF9B, MYCNOS, FBLN2, BRS3, ABCG5, CEND1, EYA3, HCFC1, GAD2, PTGIR, EMP2, IPO8, PXDC1, MUC1, TOP3A, RHOH, MEX3D, ZNF446, RSRC2, PEG3, GOLGB1, BCL2, CEP152, THRA,
OR12D3, FETUB, GSTCD, MCRS1, ZNF430, OR2J2, MAFB, AP2S1, SECISBP2, ZNF518A, CACNA2D1, NOL10, UBXN1, ADGRE1, MS4A4A, SPAG11A, SMG7-AS1, DUX4L8, KPNA1, HBEGF, ADTRP, OR2J3, HCG9, SQOR, CLDN17,
GIT2, CACNG2, PCGF1, CYTH2, SMIM14, H2BC3, CD79A, PRPF31, TOMM20, PCDH11X, ZNF407, APOC4, QSER1, MAG, TMEM160, APMAP, PCDHA3, PCDHGB6, ERN2, NTF3, MLNR, KRT19P2, ZNF274, CYP2C9, PIN1P1,
SPATA2, ODAD2, NBR2, RASAL2, SHH, SLC22A17, DTX2, CD5, ENPP1, TUBGCP2, NUP43, SUGP1, CBX8, GNL3LP1, DLGAP2, MED12, TMEM121, PNPLA2, REX1BD, HIVEP3, MIP, CYP2B6, CACFD1, CPNE6, TAS2R10,
MC5R, ZNF14, POM121L2, NDUFAF7, BAIAP2L2, ATP6V0A1, KHDC4, KCNK5, SMIM7, MTHFSD, STEAP1B, OR2F2, WSCD2, MATR3, CHRNB4, KRTAP1-1, ZC3H7B, OPN1SW, ING4, CNPY4, EFNA5, PFDN6, H4C7, CADPS, MXD4,
NFIC, HEBP2, MAP3K20, IFNA1, EPB41L4A, ASPSCR1, FAM215A, ASIC4, H2AC4, DHX9, HNF1A, GADD45GIP1, CD163, FBXW10B, REPS1, CFAP74, ACAD10, ZNF471, FCGR1A, BRCA1, ZNF536, AARS1, RNASEL, PHACTR4, HCG4B,
TRIM10, TBX6, LPL, MTF1, AGGF1, PSME4, EFS, HIF1AN, BZW2, ERG, RFXAP, TEX41, RBMY2FP, GART, KCNB2, TTLL4, ATAT1, FUT2, SMOX, SYT13, EXTL1, RBP4, ZNRD2, FUZ, CASP5,
SSRP1, BLM, ELK4, EDA, HR44, MYO1B, RNF17, ZNF23, RAB3GAP1, DHX34, MTOR, SLC7A8, A4GNT, VPS13C, PCDHGA9, CHAD, RNASEH2A, IFNA21, SERPINA10, MAPT, OR1G1, CHRNE, MTREX, KCNJ4, RBM22,
ACTR5, ANPEP, PEX16, LCOR, BTAF1, CNOT4, KLHL18, SMR3A, NEUROD4, RFPL1S, GFM1, ART4, EBLN2, RPS2P45, ZKSCAN8, SERTAD2, SNX15, SERPINB8, PPFIBP2, ZXDB, VAC14, MEP1B, CDK12, USP29, MTA1

Down-regulated or lower (300):
RAP1GAP2 SCN7A RUNX2 TSKS CALY ENDOG NAA80 PKP4 MKS1 GGCT BTN2A2 GABRR1 PRDM16 ATXN3L LBR KCNC2 LMX1B TAGLN3 HMOX2 CAMK4 TRPC7 CYP3A43 RHEB PPIB PLSCR1
JCHAIN CPT2 EXD3 BMP15 APOBEC3C B2M SCIN FAT1 MAP2K1 GADD45A VENTXP1 WSCD1 NCKAP1 COL21A1 ELOVL1 ZNF484 PGK2 CRLF2 NELFB STUB1 NDRG4 CAV3 TIMELESS KCNH1 TUSC3
RAX OR2F1 SOX5 TPI1 ZBP1 GALNT11 BAP1 DUOX1 PMS2P3 MUSK OR2H2 ZYX JAK3 NCOA4 LPCAT4 KRT37 MYH11 STK25 MCM10 HLA-DRB4 PLCB2 RPGRIP1 SSR1 DYRK1B GEM
COQ7 GDNF GARRE1 PRKD1 RPS6 B9D1 MED7 CCSER2 TRAC NIPSNAP1 BMS1 NDNF EIF4A2 ASMT DKK3 ARL15 SHANK2 DZIP3 ANKS1B MFAP5 NPAS3 POLR3F MYH3 BTNL2 FNDC8
N4BP2L2-IT2 SAGE1 LOC284244 OLIG2 TCF3 FRS3 RHBDD3 TYMS SIGMAR1 SP140 H2AP CYCS LOC1720 CETN3 ZNF391 CLSTN3 CEP55 SURF2 ABITRAM SNF8 ZIC4 APOL2 CRY2 CTPS2 ABCF2
EVPL PRPS1L1 E2F5 CYP51A1 ELOVL2 INPP4A SUPT7L TTLL5 FRMD4B BTC SRY MTMR7 MT1X RRS1 PLEKHA5 ERP44 CD302 DCAKD TSBP1 TNP1 TYW2 STK11 JAM2 VCAN IRF4
FDPS HMG20A C13ORF41 NPPA ADAM30 LOC729799 PPP2R5B GPR135 RFPL2 IGFBP7 FNDC11 FABP2 VEGFC CLDN14 QPCTL NPY2R ANKRD27 GBP1 TTC33 TAF2 MED21 IGHV5-78 GABRA6 LTN1 DLL3
THNSL2 PTTG3P SKP2 OR12D2 PPP2CB GOLT1B FILIP1L NOX5 ERBB3 LTBP2 IL3 KHDRBS2 SCN5A TSR1 RXFP3 RNF2 AP4M1 RPUSD2 CDC14B SPG11 CACNB2 CD96 PRM1 HMGB1 ZBTB6
C10orf88 AGER CNGB3 TSPAN4 FGF3 ABHD8 RNPEPL1 RSRC1 PYGM CHRNB3 PAFAH1B2 RAPGEFL1 EFEMP1 MKRN1 GK2 HCRT TEX13B LPAL2 PDXK SMARCD3 OSBPL2 DCX LOC100131298 MKRN7P FBXL8
GTF2A2 HLA-E CCDC70 RGS17 H2AJ HCFC1R1 TJP2 RHOT1 TRIM14 SCNN1D CHST12 INSL6 ZNF609 SRP14 MNX1 APOBEC2 SIM1 FBXO24 CHCHD3 VWA8 TANC2 MPP1 MFAP3 CASQ1 LRTM1
LOC100128640 CAAP1 AMIGO2 ST20 KANK3 ADAM18 CRTAM LYN CASKIN2 FAIM2 PODXL2 CMA1 CLCN1 MLXIPL PRSS23 CEMIP2 SBF1 MISP PLAA NFKBIB YARS2 PTGS2 CBX3 GJA1 MEG3
PITX2 COPS4 PIK3C2G ATXN7L1 RS1 HLA-F-AS1 TIGD6 PSG9 ITGAL SLC9A2 RAB1B CDC7 GOLGA1 SLC15A1 PARD6B SPINT1 GAMT PYGO1 ARL5A CAMSAP1 SQLE PHLDB1 SUMO4 RFK CHMP5

Gene list: GPR110 knockdown 96h HA1E
